BRD-K75641298_METOCLOPRAMIDE HYDROCHLORIDE_VCAP_24.0_h_10.0_um
Homo sapiens, Harmonizome dataset LINCS L1000 CMAP Signatures of Differentially Expressed Genes for Small Molecules

Set type: small molecule perturbation
Association: gene-small molecule associations by differential expression of gene following small molecule perturbation
Measurement: gene expression by L1000 assay

Increased expression (90):
TMPRSS3, DDIT4, DNAJC15, IGFBP6, ERG, MT1M, TUBB2A, FXYD3, OAS1, MPO, LDLR, AZGP1, SLC6A14, HBD, IRS2, CST1, PSMF1, KLK2, RNF167, PSENEN, CDKN1A, IFITM1, TP53I3, IFI6, SCGB2A1,
MSMB, DAG1, IRS1, F3, RGCC, OSBPL10, MICAL2, MFAP5, DUSP4, TMC5, ENTREP1, ELAPOR1, NEDD4L, STXBP1, STXBP2, SLC4A4, BCL2L1, SLC7A5, TFPI2, ADAT1, ABCG2, ZFP36, TFAP2A, CARD10, DKK3,
SH3BGRL3, SPDEF, VTCN1, CPM, HSPA2, LOC100505650, RNASE1, ATP6V0D1, NT5E, EDN3, TIMP3, IL1R1, HGD, CTTN, 1060P11.3, RAP1GAP, PLAT, CA1, ZFP36L2, CLIC5, GLRX, CYP1B1, GREB1, QPCT, RTN1,
CEACAM1, MYO5C, ANPEP, RRAS2, GOLT1B, ST18, HOMER2, FABP4, SFRP1, YPEL5, LXN, WIPI1, SLC26A2, IGF1R, MME

Decreased expression (108):
- CDC6 (cell division cycle 6)
- PBK (PDZ binding kinase)
- C1QA (complement C1q A chain)
- KIF15 (kinesin family member 15)
- KIF20A (kinesin family member 20A)
- CENPE (centromere protein E)
- RGS2 (regulator of G protein signaling 2)
- CENPF (centromere protein F)
- FBXO5 (F-box protein 5)
- CCNE2 (cyclin E2)
- KIF2C (kinesin family member 2C)
- MCM3 (minichromosome maintenance complex component 3)
- CCL19 (C-C motif chemokine ligand 19)
- RNASEH2A (ribonuclease H2 subunit A)
- IGL (immunoglobulin lambda locus)
- U2SURP (U2 snRNP associated SURP domain containing)
- FAR2 (fatty acyl-CoA reductase 2)
- TTK (TTK protein kinase)
- MYBL2 (MYB proto-oncogene like 2)
- HSPD1 (heat shock protein family D (Hsp60) member 1)
- HOXC6 (homeobox C6)
- MKI67 (marker of proliferation Ki-67)
- PLK2 (polo like kinase 2)
- TMEM38B (transmembrane protein 38B)
- TPX2 (TPX2 microtubule nucleation factor)
- KIF14 (kinesin family member 14)
- HELLS (helicase, lymphoid specific)
- BARD1 (BRCA1 associated RING domain 1)
- MMP9 (matrix metallopeptidase 9)
- LMO3 (LIM domain only 3)
- CIT (citron rho-interacting serine/threonine kinase)
- NASP (nuclear autoantigenic sperm protein)
- ENPP2 (ectonucleotide pyrophosphatase/phosphodiesterase 2)
- HES1 (hes family bHLH transcription factor 1)
- PSIP1 (PC4 and SRSF1 interacting protein 1)
- CCNA2 (cyclin A2)
- MELK (maternal embryonic leucine zipper kinase)
- ST7 (suppression of tumorigenicity 7)
- PPAT (phosphoribosyl pyrophosphate amidotransferase)
- HMGB2 (high mobility group box 2)
- PAICS (phosphoribosylaminoimidazole carboxylase and phosphoribosylaminoimidazolesuccinocarboxamide synthase)
- DTL (denticleless E3 ubiquitin protein ligase adapter)
- KIF23 (kinesin family member 23)
- CDCA4 (cell division cycle associated 4)
- EZH2 (enhancer of zeste 2 polycomb repressive complex 2 subunit)
- AKAP7 (A-kinase anchoring protein 7)
- HPRT1 (hypoxanthine phosphoribosyltransferase 1)
- HJURP (Holliday junction recognition protein)
- MTA1 (metastasis associated 1)
- FBXO11 (F-box protein 11)
- DLGAP5 (DLG associated protein 5)
- LYZ (lysozyme)
- LAMP5 (lysosome associated membrane protein 5)
- PRC1 (protein regulator of cytokinesis 1)
- TRIB1 (tribbles pseudokinase 1)
- LDHB (lactate dehydrogenase B)
- SPC25 (SPC25 component of NDC80 kinetochore complex)
- FRZB (frizzled related protein)
- ABCC5 (ATP binding cassette subfamily C member 5)
- SHCBP1 (SHC binding and spindle associated 1)
- ARL6IP1 (ARL6 interacting reticulophagy regulator 1)
- VCAM1 (vascular cell adhesion molecule 1)
- NUSAP1 (nucleolar and spindle associated protein 1)
- RRM2 (ribonucleotide reductase regulatory subunit M2)
- CCDC59 (coiled-coil domain containing 59)
- TMEM176B (transmembrane protein 176B)
- PRMT1 (protein arginine methyltransferase 1)
- DNMT3B (DNA methyltransferase 3 beta)
- LGALS4 (galectin 4)
- GINS2 (GINS complex subunit 2)
- SESN1 (sestrin 1)
- SCARB1 (scavenger receptor class B member 1)
- CHEK2 (checkpoint kinase 2)
- GAS1 (growth arrest specific 1)
- USP13 (ubiquitin specific peptidase 13)
- ATP8A1 (ATPase phospholipid transporting 8A1)
- LIG1 (DNA ligase 1)
- RAD51AP1 (RAD51 associated protein 1)
- ITGB3BP (integrin subunit beta 3 binding protein)
- S100P (S100 calcium binding protein P)
- ANP32E (acidic nuclear phosphoprotein 32 family member E)
- MYC (MYC proto-oncogene, bHLH transcription factor)
- TUBA4A (tubulin alpha 4a)
- TXN (thioredoxin)
- POLE2 (DNA polymerase epsilon 2, accessory subunit)
- ESPL1 (extra spindle pole bodies like 1, separase)
- SYNCRIP (synaptotagmin binding cytoplasmic RNA interacting protein)
- PTTG1 (PTTG1 regulator of sister chromatid separation, securin)
- ASPM (assembly factor for spindle microtubules)
- UBE2S (ubiquitin conjugating enzyme E2 S)
- TOP2A (DNA topoisomerase II alpha)
- TMPO (thymopoietin)
- HMMR (hyaluronan mediated motility receptor)
- NMU (neuromedin U)
- MCM10 (minichromosome maintenance 10 replication initiation factor)
- CDK1 (cyclin dependent kinase 1)
- PLK1 (polo like kinase 1)
- NCAPG (non-SMC condensin I complex subunit G)
- TACC3 (transforming acidic coiled-coil containing protein 3)
- BRCA1 (BRCA1 DNA repair associated)
- RPA3 (replication protein A3)
- DCK (deoxycytidine kinase)
- CENPU (centromere protein U)
- OXCT1 (3-oxoacid CoA-transferase 1)
- RRP1B (ribosomal RNA processing 1B)
- CACYBP (calcyclin binding protein)
- MCM6 (minichromosome maintenance complex component 6)
- PRPS2 (phosphoribosyl pyrophosphate synthetase 2)
